Gene set: CPC006 NCIH2073 6H-temsirolimus [ci779]-10.0
Species: Homo sapiens
Database: Enrichr library LINCS L1000 Chem Pert
Set type: genes differentially expressed after treatment with a drug or compound
Resource: https://clue.io/

Up-regulated or higher (65):
- NOP14-AS1 (NOP14 antisense RNA 1)
- ACTB (actin beta)
- EPS8L2 (EPS8 signaling adaptor L2)
- MAPKBP1 (mitogen-activated protein kinase binding protein 1)
- JPT2 (Jupiter microtubule associated homolog 2)
- KRT5 (keratin 5)
- ARTN (artemin)
- KLRC3 (killer cell lectin like receptor C3)
- RAB11FIP2 (RAB11 family interacting protein 2)
- ZNF768 (zinc finger protein 768)
- CPA2 (carboxypeptidase A2)
- CNOT1 (CCR4-NOT transcription complex subunit 1)
- KCNK7 (potassium two pore domain channel subfamily K member 7)
- LEPR (leptin receptor)
- ATP2B2 (ATPase plasma membrane Ca2+ transporting 2)
- INTS9 (integrator complex subunit 9)
- ITM2B (integral membrane protein 2B)
- HRC (histidine rich calcium binding protein)
- TOR1AIP1 (torsin 1A interacting protein 1)
- ATXN2L (ataxin 2 like)
- NCR1 (natural cytotoxicity triggering receptor 1)
- ZKSCAN4 (zinc finger with KRAB and SCAN domains 4)
- CNPPD1 (cyclin Pas1/PHO80 domain containing 1)
- CCDC92 (coiled-coil domain containing 92)
- NPRL3 (NPR3 like, GATOR1 complex subunit)
- NCK2 (NCK adaptor protein 2)
- KIF18B (kinesin family member 18B)
- VAMP2 (vesicle associated membrane protein 2)
- WNT7A (Wnt family member 7A)
- ITCH (itchy E3 ubiquitin protein ligase)
- HUS1 (HUS1 checkpoint clamp component)
- ELP4 (elongator acetyltransferase complex subunit 4)
- ATP6V0A1 (ATPase H+ transporting V0 subunit a1)
- FRZB (frizzled related protein)
- OR10J1 (olfactory receptor family 10 subfamily J member 1)
- PKP3 (plakophilin 3)
- NPHP4 (nephrocystin 4)
- MLN (motilin)
- NTRK2 (neurotrophic receptor tyrosine kinase 2)
- HTR5A (5-hydroxytryptamine receptor 5A)
- SLC25A46 (solute carrier family 25 member 46)
- LHCGR (luteinizing hormone/choriogonadotropin receptor)
- DNAH3 (dynein axonemal heavy chain 3)
- IGF1R (insulin like growth factor 1 receptor)
- WSB2 (WD repeat and SOCS box containing 2)
- ITGB4 (integrin subunit beta 4)
- NPEPL1 (aminopeptidase like 1)
- UBR5 (ubiquitin protein ligase E3 component n-recognin 5)
- RPA1 (replication protein A1)
- PSORS1C2 (psoriasis susceptibility 1 candidate 2)
- FGFR3 (fibroblast growth factor receptor 3)
- GNA11 (G protein subunit alpha 11)
- REEP4 (receptor accessory protein 4)
- KCND3 (potassium voltage-gated channel subfamily D member 3)
- PKLR (pyruvate kinase L/R)
- NPY (neuropeptide Y)
- ATP2B3 (ATPase plasma membrane Ca2+ transporting 3)
- IDS (iduronate 2-sulfatase)
- ADCY1 (adenylate cyclase 1)
- ANKRD12 (ankyrin repeat domain 12)
- FRS2 (fibroblast growth factor receptor substrate 2)
- PTMA (prothymosin alpha)
- ITGA2B (integrin subunit alpha 2b)
- ARID4B (AT-rich interaction domain 4B)
- NRXN2 (neurexin 2)

Down-regulated or lower (54):
- DHRS2 (dehydrogenase/reductase 2)
- COL8A1 (collagen type VIII alpha 1 chain)
- CLN3 (CLN3 lysosomal/endosomal transmembrane protein, battenin)
- CD81 (CD81 molecule)
- RECK (reversion inducing cysteine rich protein with kazal motifs)
- MELK (maternal embryonic leucine zipper kinase)
- PUM2 (pumilio RNA binding family member 2)
- BAD (BCL2 associated agonist of cell death)
- PPP2R5D (protein phosphatase 2 regulatory subunit B'delta)
- CENPS (centromere protein S)
- ARHGAP15 (Rho GTPase activating protein 15)
- ESS2 (ess-2 spliceosome associated protein)
- CREBL2 (cAMP responsive element binding protein like 2)
- REX1BD (required for excision 1-B domain containing)
- CRIM1 (cysteine rich transmembrane BMP regulator 1)
- EXOSC4 (exosome component 4)
- EP300 (EP300 lysine acetyltransferase)
- BCAT1 (branched chain amino acid transaminase 1)
- CASKIN2 (CASK interacting protein 2)
- ABCC8 (ATP binding cassette subfamily C member 8)
- HOXA10 (homeobox A10)
- CPNE6 (copine 6)
- FUBP1 (far upstream element binding protein 1)
- CEACAM5 (CEA cell adhesion molecule 5)
- AURKA (aurora kinase A)
- QTMAN (queuosine-tRNA mannosyltransferase)
- CASP1 (caspase 1)
- TLE1 (TLE family member 1, transcriptional corepressor)
- AMZ2 (archaelysin family metallopeptidase 2)
- BRIX1 (biogenesis of ribosomes BRX1)
- ABHD2 (abhydrolase domain containing 2, acylglycerol lipase)
- ABCA2 (ATP binding cassette subfamily A member 2)
- CRB1 (crumbs cell polarity complex component 1)
- ASAP3 (ArfGAP with SH3 domain, ankyrin repeat and PH domain 3)
- ABCC6 (ATP binding cassette subfamily C member 6)
- GOLGB1 (golgin B1)
- BTD (biotinidase)
- PSMC6 (proteasome 26S subunit, ATPase 6)
- GNG11 (G protein subunit gamma 11)
- ANKRD12 (ankyrin repeat domain 12)
- CACNB1 (calcium voltage-gated channel auxiliary subunit beta 1)
- HSPH1 (heat shock protein family H (Hsp110) member 1)
- BEX4 (brain expressed X-linked 4)
- HROB (homologous recombination factor with OB-fold)
- CDK10 (cyclin dependent kinase 10)
- GNA11 (G protein subunit alpha 11)
- ARHGEF18 (Rho/Rac guanine nucleotide exchange factor 18)
- DNAH17 (dynein axonemal heavy chain 17)
- DYNC2LI1 (dynein cytoplasmic 2 light intermediate chain 1)
- UBR7 (ubiquitin protein ligase E3 component n-recognin 7)
- ABI2 (abl interactor 2)
- CA12 (carbonic anhydrase 12)
- ARID1A (AT-rich interaction domain 1A)
- BNC2 (basonuclin zinc finger protein 2)
